tretinoin-447
Homo sapiens, Harmonizome dataset CMAP Signatures of Differentially Expressed Genes for Small Molecules

Set type: small molecule perturbation
Association: gene-small molecule associations by differential expression of gene following small molecule perturbation
Measurement: gene expression by microarray

Increased expression (99):
KLF15 HTR4 CA5B NCR2 A4GNT NMT1 PRSS8 SPN MCM5 BNIP1 PRB1 CORT EGLN3 FUS LENEP MACROH2A2 PHC1 OPRPN PLCB1 ANKZF1 DECR2 AMPD3 PTPN7 SLC1A3 CTSE
ACAN PTGS1 NCOR2 CLDN17 IDH3G APOC1 CLN8 NIPAL3 ZFYVE9 ATP6V0A2 IFFO1 EGFL7 GPM6B ATP5MC2 SLC19A1 PRRC2B DPP6 CORO1B EXOC7 LRRC1 GALR3 COL5A1 OGFRL1 STAB2 SHCBP1L
WDR48 OLFML1 GFOD3P PRLH EPX NTSR1 KDELR3 MTMR8 PBX2 MOGAT2 SF3A2 PTPRN2 MAST2 SLC2A1 AVPR1B AGTR2 GSK3A GRIP2 ERCC5 ABCA2 POTEKP MYOC CACNB1 TMEM53 UTRN
ADA INO80B SCNN1A DRG2 CA7 NXPH4 S1PR4 GRK6 CAPN5 MAU2 KCNJ8 PPIP5K1 PSG11 SLA CCDC71 SNPH CFAP410 COL1A2 DOK3 NIPAL2 TNK1 PIEZO2 MT4 HERC5

Decreased expression (100):
- ADM2 (adrenomedullin 2)
- AK5 (adenylate kinase 5)
- AOPEP (aminopeptidase O (putative))
- AP1G2 (adaptor related protein complex 1 subunit gamma 2)
- ARHGEF28 (Rho guanine nucleotide exchange factor 28)
- ARHGEF5 (Rho guanine nucleotide exchange factor 5)
- ATF7IP2 (activating transcription factor 7 interacting protein 2)
- BATF3 (basic leucine zipper ATF-like transcription factor 3)
- BRME1 (break repair meiotic recombinase recruitment factor 1)
- BSCL2 (BSCL2 lipid droplet biogenesis associated, seipin)
- C2CD5 (C2 calcium dependent domain containing 5)
- CCDC85C (coiled-coil domain containing 85C)
- CD79A (CD79a molecule)
- CDC73 (cell division cycle 73)
- CHN1 (chimerin 1)
- CHRNA6 (cholinergic receptor nicotinic alpha 6 subunit)
- CLDN11 (claudin 11)
- CLDN9 (claudin 9)
- CLK3 (CDC like kinase 3)
- CLUHP3 (CLUH pseudogene 3)
- COQ3 (coenzyme Q3, methyltransferase)
- CPOX (coproporphyrinogen oxidase)
- CTDP1 (CTD phosphatase 1)
- DBF4 (DBF4-CDC7 kinase regulatory subunit)
- DHX38 (DEAH-box helicase 38)
- DNAAF2 (dynein axonemal assembly factor 2)
- DYSF (dysferlin)
- ERMP1 (endoplasmic reticulum metallopeptidase 1)
- EXOSC9 (exosome component 9)
- FAM153A (family with sequence similarity 153 member A)
- FGL1 (fibrinogen like 1)
- FOXD1 (forkhead box D1)
- GABBR1 (gamma-aminobutyric acid type B receptor subunit 1)
- GIT1 (GIT ArfGAP 1)
- GREB1L (GREB1 like retinoic acid receptor coactivator)
- GSTT1 (glutathione S-transferase theta 1)
- HACD1 (3-hydroxyacyl-CoA dehydratase 1)
- IFT56 (intraflagellar transport 56)
- IKZF5 (IKAROS family zinc finger 5)
- IRF2 (interferon regulatory factor 2)
- JAM3 (junctional adhesion molecule 3)
- KIAA0513 (KIAA0513)
- KIFAP3 (kinesin associated protein 3)
- KIR2DL5A (killer cell immunoglobulin like receptor, two Ig domains and long cytoplasmic tail 5A)
- LIN7B (lin-7 cell polarity scaffold B)
- LUZP4 (leucine zipper protein 4)
- MAST3 (microtubule associated serine/threonine kinase 3)
- MGMT (O-6-methylguanine-DNA methyltransferase)
- MS4A6A (membrane spanning 4-domains A6A)
- NFE2L2 (NFE2 like bZIP transcription factor 2)
- NQO2 (N-ribosyldihydronicotinamide:quinone dehydrogenase 2)
- OR7E156P (olfactory receptor family 7 subfamily E member 156 pseudogene)
- ORC3 (origin recognition complex subunit 3)
- OSGEPL1 (O-sialoglycoprotein endopeptidase like 1)
- P2RY6 (pyrimidinergic receptor P2Y6)
- PALS2 (protein associated with LIN7 2, MAGUK p55 family member)
- PCSK7 (proprotein convertase subtilisin/kexin type 7)
- PDHA2 (pyruvate dehydrogenase E1 subunit alpha 2)
- PFAS (phosphoribosylformylglycinamidine synthase)
- PHEX (phosphate regulating endopeptidase X-linked)
- PHKG2 (phosphorylase kinase catalytic subunit gamma 2)
- PLEKHA1 (pleckstrin homology domain containing A1)
- PLEKHO2 (pleckstrin homology domain containing O2)
- POLM (DNA polymerase mu)
- RAB33B (RAB33B, member RAS oncogene family)
- RAB3D (RAB3D, member RAS oncogene family)
- RAD54L (RAD54 like)
- RAP1GAP2 (RAP1 GTPase activating protein 2)
- RAPGEF6 (Rap guanine nucleotide exchange factor 6)
- RASSF8 (Ras association domain family member 8)
- RHBDF1 (rhomboid 5 homolog 1)
- RMI1 (RecQ mediated genome instability 1)
- RNF141 (ring finger protein 141)
- RNF220 (ring finger protein 220)
- RNF39 (ring finger protein 39)
- RPS6KA4 (ribosomal protein S6 kinase A4)
- SHPK (sedoheptulokinase)
- SIPA1 (signal-induced proliferation-associated 1)
- SLC16A2 (solute carrier family 16 member 2)
- SLC17A4 (solute carrier family 17 member 4)
- SLC25A22 (solute carrier family 25 member 22)
- SPDL1 (spindle apparatus coiled-coil protein 1)
- SPIB (Spi-B transcription factor)
- SULT1B1 (sulfotransferase family 1B member 1)
- SYT2 (synaptotagmin 2)
- TBC1D16 (TBC1 domain family member 16)
- TBPL1 (TATA-box binding protein like 1)
- TGFBR1 (transforming growth factor beta receptor 1)
- THOC1 (THO complex subunit 1)
- TJP2 (tight junction protein 2)
- TMEM184C (transmembrane protein 184C)
- TOM1L1 (target of myb1 like 1 membrane trafficking protein)
- TRIM5 (tripartite motif containing 5)
- TTC27 (tetratricopeptide repeat domain 27)
- UCHL1 (ubiquitin C-terminal hydrolase L1)
- WDCP (WD repeat and coiled coil containing)
- ZFP30 (ZFP30 zinc finger protein)
- ZNF329 (zinc finger protein 329)
- ZNF394 (zinc finger protein 394)
- ZNF408 (zinc finger protein 408)
